Organism: Homo sapiens
Source: Enrichr library LINCS L1000 Chem Pert
Set type: genes differentially expressed after treatment with a drug or compound
Resource: https://clue.io/

Up-regulated or higher (9):
- CLEC2B (C-type lectin domain family 2 member B)
- ISYNA1 (inositol-3-phosphate synthase 1)
- NEFL (neurofilament light chain)
- ADD3 (adducin 3)
- TSC22D3 (TSC22 domain family member 3)
- CRIP1 (cysteine rich protein 1)
- COL18A1 (collagen type XVIII alpha 1 chain)
- ALDOB (aldolase, fructose-bisphosphate B)
- DNAJC15 (DnaJ heat shock protein family (Hsp40) member C15)

Down-regulated or lower (20):
- JUN (Jun proto-oncogene, AP-1 transcription factor subunit)
- LIMCH1 (LIM and calponin homology domains 1)
- CCN2 (cellular communication network factor 2)
- ARL4C (ARF like GTPase 4C)
- PHLDA2 (pleckstrin homology like domain family A member 2)
- USP1 (ubiquitin specific peptidase 1)
- NRIP1 (nuclear receptor interacting protein 1)
- PHLDA1 (pleckstrin homology like domain family A member 1)
- TGFBI (transforming growth factor beta induced)
- VCAN (versican)
- NELL2 (neural EGFL like 2)
- FHL2 (four and a half LIM domains 2)
- YTHDF1 (YTH N6-methyladenosine RNA binding protein F1)
- MAFF (MAF bZIP transcription factor F)
- H2AX (H2A.X variant histone)
- FOSL1 (FOS like 1, AP-1 transcription factor subunit)
- SNRPB (small nuclear ribonucleoprotein polypeptides B and B1)
- CCN1 (cellular communication network factor 1)
- HBEGF (heparin binding EGF like growth factor)
- ALDH1A3 (aldehyde dehydrogenase 1 family member A3)

Set: LJP006 BT20 3H-fostamatinib-10
